Organism: Homo sapiens
Source: Enrichr library Drug Perturbations from GEO
Set type: genes differentially expressed after treatment with a drug or compound
Resource: http://www.ncbi.nlm.nih.gov/geo/

Up-regulated or higher (299):
COMMD7, JUND, RPS3A, KLF9, OCIAD1, SIDT2, ID3, RPSA, LAMP1, TMBIM6, COMMD3, REEP5, PAGE2, FTL, AKR1A1, PGM5, TM7SF2, C8orf76, POLR1D, BTG1, CERS6, RPL10A, NDUFV1, PITX1, DDIT4L,
INHBB, RTF2, SELENBP1, SLC7A5, XBP1, SYBU, RPL4, PRSS8, ATP5F1A, TARP, SARAF, SCARB2, CCDC6, NCOA4, H4C3, CMTM8, RPS18, S100A6, GUCD1, DAD1, RPL13A, TMED3, HMG20B, ADIRF, TSPAN9,
CUTA, EIF3L, CREB3L2, ACADM, MKRN1, TOB1, ESYT2, RPL27A, IRX3, GLMP, RPL3, ACAT1, SPINT2, TMEM179B, EDN1, MSRB2, PON2, SCGB1D2, RPL19, C9orf152, GPNMB, THEM6, STOM, ATP6V1D, CLCN7,
SRARP, SH3BP4, ATP6AP1, FBXL20, AARS1, HYAL1, BCAS1, MIF, CPE, AHCY, FAM120A, MDH2, GLTP, MYO5C, DECR1, RPS19, CD24, S100A4, COBL, CCNI, NPC2, VAMP8, PSAP, EIF3D, PROM2,
GLUD1, C17orf58, NDUFS7, CIB1, GTPBP6, NOP53, SCGB2A1, RAB17, KRT19, PTPRF, RPL26, TALDO1, CITED2, FBXO32, ALDH2, CAPN1, MGST2, RPLP0, C12orf57, RPS2, SRSF5, CD151, TAX1BP1, SUSD2, P4HB,
KLF2, SEC11A, CAMK2N1, CYP4B1, LITAF, MDH1, SLC2A10, ACTG1, KRT10, ETFA, TSPAN5, VGLL1, ELAPOR1, FASN, DBI, HIGD2A, RPS12, TMED10P1, RPL7, SCGB2A2, EIF3M, PPA1, EEF1G, BCKDK, ELF3,
UBXN1, MUC1, ANKRD33, RNF114, KRT7, PGRMC2, TPT1, RAB25, CITED4, DENND11, S100A14, TKT, CRACR2B, SUMF2, WASHC5, EIF3E, NDUFB5, PPP1R11, PPT1, TIMP2, RPL31, CAPN13, PMPCB, COMT, B2M,
SLC25A10, CKMT1A, PRDX3, RPL5, PACSIN2, VTCN1, MYL6, RPS11, EIF2AK1, TSPO, IMPDH2, SSR4, CA12, ASCC2, RAB40C, ARL2, COPA, PABPC1, RPL15, ABHD17C, NUCB1, UROS, NCSTN, RAB7A, RPLP1,
TMEM123, TCHHL1, DSTN, GNS, PLOD1, VPS51, KLHDC2, GHITM, HIBADH, RPS9, EEF2, CRIP2, RPL22, IER3, EIF3F, RPL13AP6, NDUFA8, RPL18, RPS13, SNU13, TST, TBATA, RAB11A, BCKDHA, EEF1A1,
MLPH, CD81, MRPL37, SLC44A2, RPS4X, ADAM15, TMEM59, CNDP2, RPS6, MUCL1, ATP6V1B1, FOXA1, FLOT2, RPL23, TRABD, RRBP1, RNASET2, PRDX6, S100P, EGR1, ERBB2, ATP6V0E2, MCEE, WASHC1, HSPB1,
NHERF1, SSU72, TMEM14C, ATP6AP2, SERF2, PTTG1IP, TMEM230, RPS23, RUSF1, TACSTD2, TXNIP, VPS37C, GARS1, COX4I1, GSDMB, S100A16, CD55, PAGE2B, EIF4A2, FBLN1, SNX3, COX5B, RPS3, AKR7A2, GSTK1,
VIPR1, EEF1D, ORC6, IST1, RPUSD4, QARS, SND1, LRRC26, EIF3H, SDHA, LPCAT1, DUSP1, IFITM2, SCIN, BMP7, HADH, SCNN1A, PRCP, FNBP1, SMIM14, TMBIM4, SAT1, CTSL, TRPM4

Down-regulated or lower (301):
ACLY ACTB ADCY3 AKR1D1 ALKBH5 ANP32B AP2S1 ARHGAP27P1 ARL6IP1 ARPC5 ASPM ATAD2 ATP5F1B ATP5F1EP2 ATP5ME ATP5PD ATP5PF ATP5PO AURKA AURKAIP1 BANF1 BOLA2 BOLA3 BOP1 BRIX1
BTF3 C1QBP CALM1 CALM2 CCNB2 CCND1 CCND3 CCNF CCT2 CDC20 CDC25B CDC45 CDCA5 CDK1 CDKN3 CEBPB CENPF CENPN CENPW CHCHD10 CKS1B CKS2 CLEC2D CLPTM1L CNIH4
COX17 COX6C COX7A2 COX7B COX7C COX8A CPS1 CSE1L CYB5B DDT DDX1 DDX21 DDX39A DDX5 DEK DHRS2 DKC1 DNAJB11 DNAJC9 DNMT1 DPM1 EBNA1BP2 ECT2 EIF3B EIF4A1
EIF4A3 EIF4G2 ELOB ELOC EMC7 ENO1 ENY2 EPCAM ERH FAU FERMT2 FTH1P3 GALK1 GLO1 GLRX5 GNAS GOT2 GPX4 GSPT1 GTPBP4 H1-0 H19 H2AZ1 HCFC1 HINT1
HMGB2 HMGCS1 HMGN1 HNRNPA2B1 HNRNPAB HNRNPD HSP90AA1 HSP90AB1 HSP90B1 HSPA1A HSPA1B HSPA8 HSPD1 HSPE1 HSPH1 IL18 ILF2 IMP3 IMP4 ITPR3 KIF20A KIFC1 KPNA2 KPNB1 LACTB2
LAMA5 LAMC1 LDHA LGALS1 LILRB3 LRRC74BNL MAL2 MALSU1 MAT2A MCM6 MDC1 MRPL18 MRPL36 MRPS17 MRPS28 MRPS6 MT1A MT1X MT2A NAA20 NDUFA1 NDUFA12 NDUFAB1 NDUFB10 NDUFB2
NDUFB8 NDUFS5 NEDD8 NEK2 NFKBIA NME1 NOL11 NOL7 NOP10 NOP56 NPM3 NSUN2 NUCKS1 NUCLEOLIN NUSAP1 NXT1 ODC1 ORM1 PARK7 PAXX PCBP1 PCLAF PCMT1 PDCD5 PFN1
PGRMC1 PNP POLE3 POLR2A POLR2H POLR2I POMP PPIAL4A PPP1CC PRC1 PRDX1 PSMA4 PSMA5 PSMA6 PSMB1 PSMB2 PSMB3 PSMB7 PSMC1 PSMD12 PSMD14 PTGES3 PTMA PTTG1 PTTG3P
RAB5IF RABGGTB RACK1 RANBP1 RBM14 RBX1 RNA28S5 ROCK2 ROMO1 RPA3 RPL13AP3 RPL21 RPL24 RPL30 RPL35A RPL36AL RPL38 RPL39 RPL39L RPL41 RPLP2 RPS15A RPS16 RPS17 RPS21
RPS24 RPS26P11 RPS27A RPS28 RPS29 RPS7 RRM1 S100A10 S100A8 S100A9 SACK1D SAE1 SBDS SCD SEC61G SEM1 SEPTIN9 SFT2D1 SLC16A3 SLC25A5 SLC25A51 SLC5A6 SLIRP SNAR-A1 SNRPA1
SNRPB SNRPD2 SNRPF SNRPG SOD1 SQLE SRP14 SRSF2 SRSF9 SSBP1 STIP1 STRA13 TBCA TFDP1 TFRC THAP12 TK1 TMA7 TMEM147 TMSB10 TMSB4X TOMM40 TOMM5 TOMM7 TOP2A
TPI1 TRA2B TRIP13 TRMT112 TRMT5 TSEN34 TUBA1A TUBA1B TUBA1C TUBB TUBB4B TXN TYMS UBB UBC UBE2C UBE2T UQCC2 UQCRHL XPO1 XTBD1 YWHAH YWHAQ ZMIZ1 ZMPSTE24
ZNF486

Set: lapatinib DB01259 human GSE38376 sample 2585
Study: GSE38376
